Gene set: Remodeling Zn2 Homeostasis Mammary GSE144160 1
Species: Mus musculus
Database: Enrichr library RNAseq Automatic GEO Signatures Mouse
Study: GSE144160
Set type: genes differentially expressed between conditions of a GEO RNA-seq study

Up-regulated or higher (250):
Csmd2, Gpat3, Fggy, Ccnb1, Espl1, Pclaf, Ttk, Afmid, AC140325.2, Inpp4b, Cnnm4, Rttn, Psrc1, Ndrg1, Igsf8, Ankrd66, Shcbp1, Depdc1a, Tnfaip8, Odf2, Mis18bp1, Ccdc150, H2ac11, Cdca3, Plat,
Hapln4, Nptxr, Ccnb2, Cdkn3, Knl1, Smad1, Stk36, Erich3, Parpbp, Vsir, Aire, Tnfrsf23, Trappc3l, Myh7b, Ptges3l, Foxm1, Maf, Dlgap5, Kntc1, Psat1, Sh2d4a, Fam167a, Kif20a, Ksr1, Pde1b,
Ache, Kif20b, Fat4, Nek2, Cep89, Map3k14, Cep55, Tacc3, Kctd16, Mki67, Odaph, Speer1i, Spag5, Cip2a, Padi4, Sgip1, Tnfaip6, Zwilch, Dusp4, Cit, Hmmr, Fam149a, Upp1, Dnai7, Frmd4a,
Kif23, Blnk, Fzd7, Sapcd2, Prc1, Tk1, Elf5, Birc5, P2ry12, Kif18b, Kif14, Cdca2, Glra3, Pif1, Grm1, Cd44, Drp2, Knstrn, Lbh, Kif22, Ercc6l, Sack1d, Mreg, Fn1, Mpp2,
Gprin3, Nfatc2, Tgfb3, Cubn, Ccdc18, Ino80c, Ace, Zfand2a, Osbp2, Gm13237, Bdkrb2, Col5a1, Myh1, Fancd2, Mthfd1l, Pttg1, Il12rb1, Wdr72, Fetub, Selenbp1, Etv5, Ipo5, Fbp2, Bub1b, Il18rap,
Gla, Slc9a5, Ckap2l, Neurl1b, Speer1h, Lrguk, Myh4, Dnaaf3, Lman1l, Cdkn2c, Lrrc75b, Gtse1, Smtnl2, Arhgap11a, Mafb, Ska3, Mgarp, Etv4, Cdca8, Slc6a15, Kif11, Lhfpl2, Enkur, Ncapd2, Lrrc15,
Ccna1, Kif2c, Apln, Stom, Cdc20, Rerg, Cenpf, Syt17, Bub1, Incenp, Ncapg, Kcnh2, Lmcd1, Eya1, Sord, Oplah, Pakap, Cdc25c, Aurkb, Cys1, Stil, Ube2c, Mad2l1, Gas2l3, Rtkn2,
Fbln1, Sema6b, Pou3f1, Ninj2, Ckap2, Cenpn, Spdl1, Kif15, Sema4g, Pimreg, Sgo2a, Rgs20, Bsn, Rnf157, Sgo1, Mastl, Nusap1, Tpx2, Melk, Mtfr2, Tns4, Ulk4, Il33, Slc2a9, Mttp,
Tubb6, Ero1a, Abca13, Atp2c2, Ndc80, Pxylp1, Sox2, Ppp1r3b, Mef2c, Iqgap3, Fank1, Trpv2, Arhgap19, Cenpe, Speer1j, Dbf4, Kif4, Plscr4, Katnal2, Gm3200, Dock6, Kif18a, Hba-a2, Cenpa, Ticrr,
Gpr35, BC030867, Glb1l2, Aurka, Fsip1, Ccn4, Nes, Clec2f, Cry2, Atp7b, Troap, Stbd1, Tnfrsf22, Sez6l, Nuf2, Plk1, Csgalnact1, Neil3, Rgl3, Aspm, Acap1, Ccna2, Espn, Mns1, Ska1

Down-regulated or lower (250):
2310030G06Rik 2410002F23Rik Aasdhppt Ace2 Adamtsl2 Adpgk Aen Aif1l Alg12 Apol9a Apol9b Arf2 Arhgap44 Arl14epl Atf6b Atp1b1 B3galt6 Bag5 Barx2 Bbox1 Bcl2l1 Bhlhe41 Bid Boc Bpifb3
Bysl C2cd2l C87436 Cacybp Cadm1 Calr Ccdc86 Ccn2 Ccnb1ip1 Cdr2 Chpf Chpf2 Chrm1 Cib3 Cited4 Ckmt1 Clcnkb Cldn22 Cldn23 Clptm1l Clu Cmtm5 Col2a1 Col9a1 Col9a2
Crip3 Cryab Csad Cst3 Ctps1 Ctsd Cyp4b1 Degs1 Depp1 Dlk2 Dnaaf8 Dnajb11 Dpep1 Dph3 Dusp5 Edn1 Endou Enpp2 Ephx1 Exosc1 Fam180a Fam234a Fam3c Fam98a Fbln7
Fibin Fjx1 Fkbp11 Galnt10 Gart Gdpd1 Gdpd2 Ggact Gjb3 Gm10762 Gm13043 Gm14137 Gm2a Gmds Gnai1 Gnl3 Gprc5a Gps1 Grhl1 Hes1 Hid1 Homer2 Hp Hs3st1 Hspa5
Hyou1 Ifit1 Igfbp7 Il1rn Irf9 Itih6 Itm2c Jade2 Jdp2 Kank4 Kansl2 Kcnk1 Kctd14 Krt15 Krt90 Lcn2 Ldlrad3 Letm1 Lgals3bp Lgals9 Llgl2 Lrch4 Lrrc24 Lzts3 Mab21l4
Manf Map7d2 Marveld2 Med22 Mief2 Mmp15 Mthfd1 Nck1 Ndor1 Nol4l Nolc1 Nop2 Nop56 Nrbp2 Nupr1 Oas1a Oas1g Oasl2 Omd Orai1 Osgin2 Pccb Pdia4 Pdia6 Pdp1
Per1 Perp Phgdh Pigk Pinx1 Plaur Plekhb1 Plekhf1 Plk2 Polr3d Polr3e Ppa1 Pprc1 Prag1 Prmt2ip Prmt3 Prss27 Pygb Rab20 Rasd1 Rexo2 Rhbdd2 Rnf223 RP24-78F23.1 Rrs1
Rtp4 Scara5 Scfd2 Scgb2b27 Scrg1 Selenos Septin6 Sesn1 Setd6 Sgf29 Spp1 Sgsm3 Sh3rf2 Shpk Sik1 Sir2l1 Slc10a3 Slc12a4 Slc22a8 Slc24a3 Slc25a35 Slc35b1 Slc35d1 Slc39a11 Slc3a2
Slc46a1 Slc9a2 Slc9a4 Slfn2 Slpi Smyd5 Socs2 Sohlh1 Sparc Spns2 Srm Srprb St3gal4 St7 Sulf2 Sult5a1 Sun2 Surf4 Tax1bp3 Tcf7l1 Tfcp2l1 Timp2 Tinagl1 Tle1 Tm9sf1
Tmem117 Tmem125 Tob2 Tprn Trmt61a Trpv6 Tsc22d3 Txndc5 Txnrd3 Ube2k Ublcp1 Usp18 Utp18 Vac14 Vmp1 Vtcn1 Wdr77 Wfdc12 Wfdc17 Wfdc18 Wfdc3 Wif1 Wnt4 Yrdc Zmynd19
